NSG1
Homo sapiens, CM4AI KOLF21J CRISPRi Gene Perturbation Atlas, Harmonizome

Up-regulated genes (224):
ABCG5, ACACB, ACTA1, ACTL7A, ADAP1, ANGPTL5, ANGPTL7, ANKRD22, ANO3, APC, APOH, AQP7, ARHGAP4, ARMCX5-GPRASP2, BDKRB2, BHLHA9, BTNL8, C16orf78, C20orf202, C6orf58, C9, CAPSL, CCDC158, CCDC18, CCN3,
CD1C, CD22, CD244, CDCP2, CDH5, CEP19, CEP295, CFAP47, CIMAP1B, CIRBP, CLASP2, CNTF, CPZ, CX3CR1, CYB5R4, CYP26A1, CYP2D6, DACT2, DCN, DECR1, DEPDC4, DES, ECM1, EEIG1, EFL1,
ELAVL4, ENTREP2, EPX, ERAP2, ERBIN, ERFL, ERICH3, F7, FAM131C, FGF7, FOXP3, FRK, GCNT3, GCOM1, GGN, GJA10, GNLY, GOLGA8K, GPR101, GPR45, GPRC5A, GUCY2F, GYPB, H3C3, HEPH,
HES4, HLX, HPCA, HPCAL1, HRH2, HSPB6, ICE1, IFITM10, IL33, IL9R, INTS15, INTS9, IRF2BP1, IRX1, ITPKA, KCNC2, KCNK3, KCNK7, KLHL10, KLHL32, KLK1, KLK3, KRT14, KRT3, LBR,
LCN15, LENG9, LGALS14, LIPJ, LPA, LRRC46, LSM2, LY6L, LYVE1, MAS1, MBD5, MIB1, MPP4, MR1, MT1F, MT1H, MTMR11, MUC20, MUC22, MYH7B, NACAD, NLRP6, NOX3, NPAP1, NPAS4,
NPR3, NXPE2, OBI1, OLIG3, OR2T8, OR52B6, OR52P1, OR56A1, OR56B2, OSGIN1, OTOF, OXER1, PAX7, PCDHB9, PECAM1, PF4V1, PIWIL1, PLA2G4D, PLEKHD1, PLET1, PNKD, PPP1R3G, PRDM12, PRELP, PRH2,
PROCA1, PRSS58, PTGDR2, PVRIG, QTMAN, RAG2, RDM1, REELD1, RGSL1, RPL15, RPS15A, RSPH4A, SAMD11, SAMD5, SCGB1A1, SDF4, SEPTIN12, SERTM2, SHOX2, SIPA1L3, SLC10A5, SLC12A3, SLC15A5, SLC22A11, SLC22A14,
SLC22A16, SLC25A34, SLC25A44, SLC29A1, SLC30A2, SLC45A2, SLC6A3, SLITRK6, SMIM12, SMU1, SPATA31E1, SRPRB, STARD6, SULT6B1, TACSTD2, TAF9B, TAS2R5, TCN1, TDO2, TEX13B, TEX29, TIGD3, TMEM132E, TMEM235, TMPRSS11D,
TNFRSF13B, TNFSF18, TNRC6B, TRIM15, TRIM55, TRIM59, TTC9B, UMOD, UROC1, USP46, VAX1, VWA3A, VWA5B1, XKR3, YEATS4, ZAP70, ZC3HC1, ZNF10, ZNF407, ZNF467, ZNF626, ZNF66, ZNF703, ZPLD1
